CPC006 A375 6H-pnu 74654-80.0
Homo sapiens, Enrichr library LINCS L1000 Chem Pert

Set type: genes differentially expressed after treatment with a drug or compound
Resource: https://clue.io/

Up-regulated or higher (24):
- SMNDC1 (survival motor neuron domain containing 1)
- ADAM23 (ADAM metallopeptidase domain 23)
- HSPH1 (heat shock protein family H (Hsp110) member 1)
- MAIP1 (matrix AAA peptidase interacting protein 1)
- PRCP (prolylcarboxypeptidase)
- SHB (SH2 domain containing adaptor protein B)
- MICALL1 (MICAL like 1)
- NREP (neuronal regeneration related protein)
- SLC27A3 (solute carrier family 27 member 3)
- PTK2B (protein tyrosine kinase 2 beta)
- JUN (Jun proto-oncogene, AP-1 transcription factor subunit)
- UBQLN2 (ubiquilin 2)
- NPR1 (natriuretic peptide receptor 1)
- LHX1 (LIM homeobox 1)
- CCL25 (C-C motif chemokine ligand 25)
- CROCC (ciliary rootlet coiled-coil, rootletin)
- PRAF2 (PRA1 domain family member 2)
- C2CD5 (C2 calcium dependent domain containing 5)
- TCERG1 (transcription elongation regulator 1)
- GYS1 (glycogen synthase 1)
- IFNGR1 (interferon gamma receptor 1)
- ASRGL1 (asparaginase and isoaspartyl peptidase 1)
- CORO1A (coronin 1A)
- C11orf71 (chromosome 11 open reading frame 71)

Down-regulated or lower (12):
- ADRB3 (adrenoceptor beta 3)
- APMAP (adipocyte plasma membrane associated protein)
- APPBP2 (amyloid beta precursor protein binding protein 2)
- ATP6V0E1 (ATPase H+ transporting V0 subunit e1)
- CCNC (cyclin C)
- CHML (CHM like Rab escort protein)
- CLOCK (clock circadian regulator)
- ERG28 (ergosterol biosynthesis 28 homolog)
- HLA-DRA (major histocompatibility complex, class II, DR alpha)
- NPRL2 (NPR2 like, GATOR1 complex subunit)
- TMEM230 (transmembrane protein 230)
- TMEM97 (transmembrane protein 97)
